# CRCGN012_HEPG2_24H:A19

Organism: Homo sapiens
Source: Harmonizome dataset Carcinogenome Chemical Perturbation Carcinogenicity Signatures
Set type: small molecule perturbation
Association: gene-small molecule perturbation associations by differential expression of gene following small molecule perturbation
Measurement: gene expression by L1000 assay

p-anisidine.hcl 39.4 um perturbation at 24 h in HEPG2 (Carcinogenome)

Increased expression (30):
- EVL (Enah/Vasp-like)
- MNAT1 (MNAT1 component of CDK activating kinase)
- P4HTM (prolyl 4-hydroxylase, transmembrane)
- C2CD2 (C2 calcium dependent domain containing 2)
- CCNF (cyclin F)
- NUCB2 (nucleobindin 2)
- UBQLN2 (ubiquilin 2)
- RPP38 (ribonuclease P/MRP subunit p38)
- RXYLT1 (ribitol xylosyltransferase 1)
- ZBTB35 (zinc finger and BTB domain containing 35)
- STXBP2 (syntaxin binding protein 2)
- ABCB6 (ATP binding cassette subfamily B member 6 (LAN blood group))
- NR3C1 (nuclear receptor subfamily 3 group C member 1)
- RPS6KA1 (ribosomal protein S6 kinase A1)
- NSDHL (NAD(P) dependent 3-beta-hydroxysteroid dehydrogenase NSDHL)
- SMARCD2 (SWI/SNF related BAF chromatin remodeling complex subunit D2)
- FZD7 (frizzled class receptor 7)
- LPAR2 (lysophosphatidic acid receptor 2)
- PIK3C2B (phosphatidylinositol-4-phosphate 3-kinase catalytic subunit type 2 beta)
- CHMP6 (charged multivesicular body protein 6)
- NCBP3 (nuclear cap binding subunit 3)
- RAB31 (RAB31, member RAS oncogene family)
- STIMATE (STIM activating enhancer)
- NUDT9 (nudix hydrolase 9)
- DDX42 (DEAD-box helicase 42)
- CYCS (cytochrome c, somatic)
- ABHD4 (abhydrolase domain containing 4, N-acyl phospholipase B)
- CBR3 (carbonyl reductase 3)
- MAP7 (microtubule associated protein 7)
- STK10 (serine/threonine kinase 10)

Decreased expression (33):
- ST6GALNAC2 (ST6 N-acetylgalactosaminide alpha-2,6-sialyltransferase 2)
- SLC7A5 (solute carrier family 7 member 5)
- TRIB3 (tribbles pseudokinase 3)
- MAPK13 (mitogen-activated protein kinase 13)
- WASHC4 (WASH complex subunit 4)
- CCNB2 (cyclin B2)
- ZNF586 (zinc finger protein 586)
- CAB39 (calcium binding protein 39)
- VAT1 (vesicle amine transport 1)
- CDC25B (cell division cycle 25B)
- PEG10 (paternally expressed 10)
- IARS2 (isoleucyl-tRNA synthetase 2, mitochondrial)
- OXA1L (OXA1L mitochondrial inner membrane insertase)
- DSG2 (desmoglein 2)
- LRPAP1 (LDL receptor related protein associated protein 1)
- HERPUD1 (homocysteine inducible ER protein with ubiquitin like domain 1)
- NGRN (neugrin, neurite outgrowth associated)
- TOMM34 (translocase of outer mitochondrial membrane 34)
- CRELD2 (CRELD disulfide isomerase 2)
- ATP6V1D (ATPase H+ transporting V1 subunit D)
- TRIM39-RPP21 (TRIM39-RPP21 readthrough)
- GNAS (GNAS complex locus)
- EXT1 (exostosin glycosyltransferase 1)
- EDN1 (endothelin 1)
- FRMD1 (FERM domain containing 1)
- EIF5 (eukaryotic translation initiation factor 5)
- FZD8 (frizzled class receptor 8)
- DNAJB6 (DnaJ heat shock protein family (Hsp40) member B6)
- CALB2 (calbindin 2)
- COG7 (component of oligomeric golgi complex 7)
- RAI14 (retinoic acid induced 14)
- ELAVL4 (ELAV like RNA binding protein 4)
- SV2C (synaptic vesicle glycoprotein 2C)
